Organism: Homo sapiens
Source: Enrichr library LINCS L1000 Chem Pert
Set type: genes differentially expressed after treatment with a drug or compound
Resource: https://clue.io/

Up-regulated or higher (132):
ACKR3 ADIRF AGR2 ALDH1A2 ALDH1A3 ANXA3 APOD AREG ATP1B1 ATP6V1G1 BASP1 BEX3 BIK BTG2 CAMK2N1 CCDC92 CCN2 CD9 CDC50B CDKN1A CFD CHIC2 COCH CRABP1 CST1
CTSA CTSL DDB2 DDIT4 DKK1 DUSP1 DUSP4 EFHD1 ERBB2 EZR F2RL1 FBP1 FGF13 FHL2 FLRT3 FOSL1 FUT8 FXYD3 GATA3 GNAS GSN GSTM3 H1-0 H2AC25 HES1
HSPA2 IDS IFI27 IFI6 IFITM1 IGF1R IGFBP7 ISG15 KLF4 KRT19 LGALS1 LOXL1 LRP10 MAOA MBNL2 MDM2 MGLL MLPH MVP MYO6 NACC2 NPY1R NRIP1 OLFM4 ORAI3
PALLD PDGFD PEG3 PHLDA2 PKP2 PLA1A PLAT PLK2 PLPP2 POLD4 PPIC PRSS23 PRSS8 RAP1GAP REEP1 RGS5 RND3 RTN2 RUFY2 S100A11 S100A14 S100A4 S100P SDC4 SEMA3B
SEMA3C SFN SLC12A2 SLC2A10 SLC67A1 SMAD3 SNAI2 SPAG4 SPATA20 SPINK2 STAT1 STOM TBX3 TCTA TENT5A TFF1 TIMP1 TIMP3 TMC5 TMPRSS2 TP53TG1 TRAPPC6A TSC22D2 TSPAN1 TSPAN8
TTC39A TXNIP UCHL1 WDTC1 XIST XK YPEL5

Down-regulated or lower (132):
- CHEK1 (checkpoint kinase 1)
- RRM1 (ribonucleotide reductase catalytic subunit M1)
- GINS1 (GINS complex subunit 1)
- NUSAP1 (nucleolar and spindle associated protein 1)
- PLCB1 (phospholipase C beta 1)
- NCAPG2 (non-SMC condensin II complex subunit G2)
- SMC2 (structural maintenance of chromosomes 2)
- RAD51AP1 (RAD51 associated protein 1)
- NPR3 (natriuretic peptide receptor 3)
- RCAN1 (regulator of calcineurin 1)
- TPX2 (TPX2 microtubule nucleation factor)
- CDC25B (cell division cycle 25B)
- MAD2L1 (mitotic arrest deficient 2 like 1)
- TNFRSF11B (TNF receptor superfamily member 11b)
- GGCT (gamma-glutamylcyclotransferase)
- SLC75A1 (solute carrier family 75 member 1)
- WNT5A (Wnt family member 5A)
- CHL1 (cell adhesion molecule L1 like)
- CENPA (centromere protein A)
- PSRC1 (proline and serine rich coiled-coil 1)
- RGS1 (regulator of G protein signaling 1)
- PRC1 (protein regulator of cytokinesis 1)
- SLC7A11 (solute carrier family 7 member 11)
- SUV39H1 (SUV39H1 histone lysine methyltransferase)
- NIBAN1 (niban apoptosis regulator 1)
- TTK (TTK protein kinase)
- NCAPG (non-SMC condensin I complex subunit G)
- FOXM1 (forkhead box M1)
- RACGAP1 (Rac GTPase activating protein 1)
- GFAP (glial fibrillary acidic protein)
- CPB1 (carboxypeptidase B1)
- KIF18B (kinesin family member 18B)
- HMGB2 (high mobility group box 2)
- YKT6 (YKT6 vesicular SNARE protein)
- SPDL1 (spindle apparatus coiled-coil protein 1)
- HMGB1 (high mobility group box 1)
- NAMPT (nicotinamide phosphoribosyltransferase)
- FEN1 (flap structure-specific endonuclease 1)
- CCNA2 (cyclin A2)
- NMU (neuromedin U)
- HAT1 (histone acetyltransferase 1)
- NNMT (nicotinamide N-methyltransferase)
- C3 (complement C3)
- SERPINA1 (serpin family A member 1)
- S100A9 (S100 calcium binding protein A9)
- KIF15 (kinesin family member 15)
- TROAP (trophinin associated protein)
- CCNF (cyclin F)
- PARP2 (poly(ADP-ribose) polymerase 2)
- CD200 (CD200 molecule)
- PDE4B (phosphodiesterase 4B)
- SLC39A8 (solute carrier family 39 member 8)
- CDC20 (cell division cycle 20)
- ATAD2 (ATPase family AAA domain containing 2)
- PCSK1 (proprotein convertase subtilisin/kexin type 1)
- LEPR (leptin receptor)
- AGT (angiotensinogen)
- SPC25 (SPC25 component of NDC80 kinetochore complex)
- MCM10 (minichromosome maintenance 10 replication initiation factor)
- VDAC1 (voltage dependent anion channel 1)
- CFB (complement factor B)
- ADD3 (adducin 3)
- TMPO (thymopoietin)
- NTRK2 (neurotrophic receptor tyrosine kinase 2)
- LMNB1 (lamin B1)
- TACC3 (transforming acidic coiled-coil containing protein 3)
- NR1H2 (nuclear receptor subfamily 1 group H member 2)
- C2CD5 (C2 calcium dependent domain containing 5)
- ADISSP (adipose secreted signaling protein)
- BIRC5 (baculoviral IAP repeat containing 5)
- CDK1 (cyclin dependent kinase 1)
- CLEC5A (C-type lectin domain containing 5A)
- LBR (lamin B receptor)
- TBC1D16 (TBC1 domain family member 16)
- POLE2 (DNA polymerase epsilon 2, accessory subunit)
- SNX5 (sorting nexin 5)
- CXCL5 (C-X-C motif chemokine ligand 5)
- RFC4 (replication factor C subunit 4)
- NEK2 (NIMA related kinase 2)
- CENPF (centromere protein F)
- KIF20A (kinesin family member 20A)
- CHEK2 (checkpoint kinase 2)
- DLGAP5 (DLG associated protein 5)
- GRIA2 (glutamate ionotropic receptor AMPA type subunit 2)
- TOP2A (DNA topoisomerase II alpha)
- BUB1 (BUB1 mitotic checkpoint serine/threonine kinase)
- GPM6B (glycoprotein M6B)
- ID4 (inhibitor of DNA binding 4)
- CHI3L1 (chitinase 3 like 1)
- KIF14 (kinesin family member 14)
- KIF4A (kinesin family member 4A)
- DOCK4 (dedicator of cytokinesis 4)
- STMN1 (stathmin 1)
- ODC1 (ornithine decarboxylase 1)
- UBE2S (ubiquitin conjugating enzyme E2 S)
- IGLL1 (immunoglobulin lambda like polypeptide 1)
- OIP5 (Opa interacting protein 5)
- ASPM (assembly factor for spindle microtubules)
- RFC5 (replication factor C subunit 5)
- PLK1 (polo like kinase 1)
- RFC3 (replication factor C subunit 3)
- HMMR (hyaluronan mediated motility receptor)
- YME1L1 (YME1 like 1 ATPase)
- PRIM1 (DNA primase subunit 1)
- SNRPB (small nuclear ribonucleoprotein polypeptides B and B1)
- PTTG1 (PTTG1 regulator of sister chromatid separation, securin)
- CDKN2C (cyclin dependent kinase inhibitor 2C)
- PBK (PDZ binding kinase)
- LOX (lysyl oxidase)
- PHGDH (phosphoglycerate dehydrogenase)
- AKR1C1 (aldo-keto reductase family 1 member C1)
- SLC1A3 (solute carrier family 1 member 3)
- DOK5 (docking protein 5)
- COPS7A (COP9 signalosome subunit 7A)
- CASP1 (caspase 1)
- NDC80 (NDC80 kinetochore complex component)
- LPAR6 (lysophosphatidic acid receptor 6)
- CENPN (centromere protein N)
- TRD (T cell receptor delta locus)
- AKR1C2 (aldo-keto reductase family 1 member C2)
- GRWD1 (glutamate rich WD repeat containing 1)
- RPL10 (ribosomal protein L10)
- CCNB2 (cyclin B2)
- TNFAIP6 (TNF alpha induced protein 6)
- PDLIM1 (PDZ and LIM domain 1)
- NR2F1 (nuclear receptor subfamily 2 group F member 1)
- DSCC1 (DNA replication and sister chromatid cohesion 1)
- MCM5 (minichromosome maintenance complex component 5)
- ESPL1 (extra spindle pole bodies like 1, separase)
- AUTS2 (activator of transcription and developmental regulator AUTS2)
- LPL (lipoprotein lipase)
- CEP55 (centrosomal protein 55)

Gene list: LJP008 MCF7 24H-CX-5461-10
